Organism: Homo sapiens
Source: Harmonizome dataset Carcinogenome Chemical Perturbation Carcinogenicity Signatures
Set type: small molecule perturbation
Association: gene-small molecule perturbation associations by differential expression of gene following small molecule perturbation
Measurement: gene expression by L1000 assay

Increased expression (34):
- FKBP14 (FKBP prolyl isomerase 14)
- GPER1 (G protein-coupled estrogen receptor 1)
- KLHL9 (kelch like family member 9)
- HERC6 (HECT and RLD domain containing E3 ubiquitin protein ligase family member 6)
- SLC16A4 (solute carrier family 16 member 4)
- CCL2 (C-C motif chemokine ligand 2)
- SPAG4 (sperm associated antigen 4)
- RRS1 (regulator of ribosome synthesis 1)
- CETN3 (centrin 3)
- SREK1IP1 (SREK1 interacting protein 1)
- CCP110 (centriolar coiled-coil protein 110)
- YIPF5 (Yip1 domain family member 5)
- WIF1 (Wnt inhibitory factor 1)
- CTSZ (cathepsin Z)
- GLIPR1 (GLI pathogenesis related 1)
- RCN3 (reticulocalbin 3)
- MEGF8 (multiple EGF like domains 8)
- RBFOX2 (RNA binding fox-1 homolog 2)
- LGMN (legumain)
- DNAJB14 (DnaJ heat shock protein family (Hsp40) member B14)
- SLC5A6 (solute carrier family 5 member 6)
- APLP2 (amyloid beta precursor like protein 2)
- PITPNB (phosphatidylinositol transfer protein beta)
- TSPAN5 (tetraspanin 5)
- OXR1 (oxidation resistance 1)
- FAT4 (FAT atypical cadherin 4)
- HAS2 (hyaluronan synthase 2)
- SNX19 (sorting nexin 19)
- SLC31A1 (solute carrier family 31 member 1)
- SYNJ2BP (synaptojanin 2 binding protein)
- CADM1 (cell adhesion molecule 1)
- ST6GALNAC2 (ST6 N-acetylgalactosaminide alpha-2,6-sialyltransferase 2)
- NAP1L3 (nucleosome assembly protein 1 like 3)
- YTHDF1 (YTH N6-methyladenosine RNA binding protein F1)

Decreased expression (14):
- CCDC86 (coiled-coil domain containing 86)
- KIF14 (kinesin family member 14)
- DNAJA3 (DnaJ heat shock protein family (Hsp40) member A3)
- PCNA (proliferating cell nuclear antigen)
- AKR7A2 (aldo-keto reductase family 7 member A2)
- ASAP2 (ArfGAP with SH3 domain, ankyrin repeat and PH domain 2)
- AKR7A3 (aldo-keto reductase family 7 member A3)
- E2F6 (E2F transcription factor 6)
- KCNK1 (potassium two pore domain channel subfamily K member 1)
- RRP1B (ribosomal RNA processing 1B)
- IGFBP7 (insulin like growth factor binding protein 7)
- NT5DC2 (5'-nucleotidase domain containing 2)
- SGK1 (serum/glucocorticoid regulated kinase 1)
- CDC73 (cell division cycle 73)

Gene set: CRCGN016_MCF10A.TP53.M_24H:N17
vinylidene chloride 35.1 um perturbation at 24 h in MCF10A.TP53.M (Carcinogenome)
